Gene list: CRCGN013_HEPG2_24H:E23
Species: Homo sapiens
Database: Harmonizome dataset Carcinogenome Chemical Perturbation Carcinogenicity Signatures
Description: (e)-n-(4-(2-(3-methyl-6-oxocyclohexa-2,4-dien-1-ylidene)hydrazinyl)phenyl)acetamide 1.35 um perturbation at 24 h in HEPG2 (Carcinogenome)
Set type: small molecule perturbation
Association: gene-small molecule perturbation associations by differential expression of gene following small molecule perturbation
Measurement: gene expression by L1000 assay

Increased expression (24):
- P4HTM (prolyl 4-hydroxylase, transmembrane)
- CYCS (cytochrome c, somatic)
- BACE2 (beta-secretase 2)
- DDX42 (DEAD-box helicase 42)
- SFTPB (surfactant protein B)
- HLA-DRA (major histocompatibility complex, class II, DR alpha)
- SSBP2 (single stranded DNA binding protein 2)
- GSTZ1 (glutathione S-transferase zeta 1)
- COPS7A (COP9 signalosome subunit 7A)
- RRS1 (regulator of ribosome synthesis 1)
- NOL3 (nucleolar protein 3)
- GPER1 (G protein-coupled estrogen receptor 1)
- EGF (epidermal growth factor)
- TRIM13 (tripartite motif containing 13)
- PRR15L (proline rich 15 like)
- MAP7 (microtubule associated protein 7)
- CCNH (cyclin H)
- GDF10 (growth differentiation factor 10)
- ZMYM2 (zinc finger MYM-type containing 2)
- STXBP2 (syntaxin binding protein 2)
- PFN2 (profilin 2)
- NFATC4 (nuclear factor of activated T cells 4)
- IKBKE (inhibitor of nuclear factor kappa B kinase subunit epsilon)
- SPTAN1 (spectrin alpha, non-erythrocytic 1)

Decreased expression (15):
- ZNF586 (zinc finger protein 586)
- LAP3 (leucine aminopeptidase 3)
- PKIG (cAMP-dependent protein kinase inhibitor gamma)
- PECR (peroxisomal trans-2-enoyl-CoA reductase)
- PCNA (proliferating cell nuclear antigen)
- PPP2R5E (protein phosphatase 2 regulatory subunit B'epsilon)
- CCNB2 (cyclin B2)
- ZNF134 (zinc finger protein 134)
- SNCA (synuclein alpha)
- HERC5 (HECT and RLD domain containing E3 ubiquitin protein ligase 5)
- PDHX (pyruvate dehydrogenase complex component X)
- YIPF5 (Yip1 domain family member 5)
- ACOT7 (acyl-CoA thioesterase 7)
- GDPD5 (glycerophosphodiester phosphodiesterase domain containing 5)
- TLR4 (toll like receptor 4)
